BRD-K51443908_-666_HEPG2_6.0_h_10.0_um
Homo sapiens, Harmonizome dataset LINCS L1000 CMAP Signatures of Differentially Expressed Genes for Small Molecules

Set type: small molecule perturbation
Association: gene-small molecule associations by differential expression of gene following small molecule perturbation
Measurement: gene expression by L1000 assay

Increased expression (93):
SERPINE1, ID2, EPS8, KLF2, INHBA, F11R, DUSP5, PLAT, PGGHG, UCHL1, HBEGF, INHBB, SLC35A3, ZFP36, ZNF451, EREG, RND3, KLF6, PER1, PPP1R15A, MT1X, PMP22, HES1, EGR2, SPRY1,
MAFF, CCN1, 1060P11.3, DUSP6, MAPKAPK5, STC1, PTPRK, IER2, FABP4, JUN, SOX9, KLF10, NMB, GCLC, JUNB, TRIB1, EGR1, MT1M, AREG, EPCAM, GADD45B, MCL1, JAG1, BHLHE40, CD93,
HEY1, ATF3, MYC, FOSB, PLVAP, NFIL3, EMP1, CDH1, EGR3, PPIC, THBD, IER3, CLTC, RGCC, CCNA1, NR4A1, APOLD1, FOSL2, CDKN2A, AQP1, GEM, NR4A2, SIK1, ADIRF, GULP1,
SULF1, ACKR3, STK38L, CXADR, VTCN1, NR4A3, SERPINA3, GREM1, VEGFA, MAP1B, NTRK2, PHLDA2, CCL4, DUSP2, RGS1, DUSP1, CFB, FHL2

Decreased expression (30):
CANT1, DLK1, DHRS2, PRKCA, DLG5, PTGDS, RPL38, FASTKD5, IQGAP2, C2CD2, HSPA1A, HSPA8, AURKA, SLF2, FOLR1, KCTD12, MTERF3, CPS1, CXCL13, PBX1, RPL27A, PACSIN3, TRAK2, RAD54B, DNAJA1,
RPS11, WT1, SPOCK2, TRBC1, KHDC4
